Organism: Homo sapiens
Source: Harmonizome dataset Carcinogenome Chemical Perturbation Carcinogenicity Signatures
Set type: small molecule perturbation
Association: gene-small molecule perturbation associations by differential expression of gene following small molecule perturbation
Measurement: gene expression by L1000 assay

Increased expression (19):
ABCC5, PLS1, INPP4B, ADGRE5, AMDHD2, PLSCR1, ADRB2, IKBKE, RPP38, PNKP, P4HTM, KLHL21, CHN1, PPARG, GATA3, SOCS2, KCNK1, GATM, PRR15L

Decreased expression (29):
ST6GALNAC2, ZMIZ1, SLC35F2, LDHD, SLC25A13, MAPK13, DNAJA3, HSD17B11, CCDC86, FGFR4, DSG2, CDKN1B, COG7, PCNA, POLR2I, PUF60, TRIB3, KDM3A, NRIP1, NVL, ZNF586, MICAL3, CHMP4B, SNX11, CTSD,
KLK5, REEP5, TEX10, ALOX15B

Set: CRCGN014_HEPG2_24H:C14
UnTrt perturbation at 24 h in HEPG2 (Carcinogenome)
